FKBP14
Homo sapiens, CM4AI KOLF21J CRISPRi Gene Perturbation Atlas, Harmonizome

Up-regulated genes (230):
ABCG8, ACKR2, ACP7, ACSS1, ADAMTSL2, ADGRE3, AGBL4, AKT3, ALAS2, ALDH1A2, ALLC, ALOXE3, APOD, APOL1, ARHGAP27, ARL14EPL, ARMCX2, ATAD3B, B3GNT8, BCL2L15, BIK, BMP3, BTG4, C15orf61, C5orf52,
CAMSAP2, CASR, CCDC154, CCDC17, CCDC174, CCDC185, CD177, CD48, CD6, CD8A, CD8B2, CDC42BPG, CDH5, CDON, CDS1, CELA2A, CES4A, CFAP107, CFAP119, CFAP44, CHRM1, CHRNB3, CIROZ, CKM, CLEC7A,
CNMD, COL25A1, COLEC10, CPNE5, CRYBA4, CSF3, CSPG4, CST3, CSTL1, CTAGE4, CTAGE9, CTSS, CXorf58, DHH, DIRAS2, DMP1, DMRTB1, DPP8, EIF4G3, ENPEP, ENTPD8, ERFE, ERVV-2, EVPL, F13A1,
FAM186A, FAM228A, FAM9B, FBXO40, FKBP6, FMO2, FOXI2, G2E3, GABRR3, GCK, GCKR, GDNF, GGA2, GPD1, GPR50, GUCY2D, GYPB, HBEGF, HBM, HDDC3, HMGB4, HNF1A, HS3ST6, HSD3B2, IGF2,
IGF2R, IL31RA, IL4I1, INSL6, INVS, IQCN, IRF5, KRABD5, KRT80, L2HGDH, LBHD1, LBHD2, LCN1, LCT, LMOD3, LOC102723971, LOC107986837, LPGAT1, LRCOL1, LRRC36, LRRTM4, LSMEM1, LTB, LTF, MAEL,
MAG, MEIS1, MICOS13, MS4A6E, MSANTD1, MYEOV, MYOCD, MZB1, NANOS3, NDUFV2, NECTIN4, NFIX, NNMT, NOCT, NR1I3, NRROS, NTF3, NUDT18, NUPR1, OCSTAMP, OR1R1, OR51M1, OR52E4, OR56B4, OR6F1,
OR9H1, P2RX3, PACSIN3, PAX7, PBRM1, PCDHB9, PCDHGA2, PCDHGB2, PCP4L1, PILRB, PLCH2, PLK5, POLR3F, PPBP, PPP1R3G, PRAC1, PRAP1, PRDM7, PROKR2, PRPSAP2, PRRT4, PRSS55, PTH, R3HDML, RASAL3,
RERGL, RGS22, RHCG, RNASE9, RNF43, RTL9, S100A5, SCHIP1, SCN3A, SCRT2, SCT, SDAD1, SEC23IP, SH2D6, SIAH3, SLC17A8, SLC2A7, SLX4, SMIM5, SNX2, SNX30, SOSTDC1, SOX8, SP6, SPMAP2L,
SPOCK2, SPRR2B, SQOR, STARD4, SYT5, TBX1, TCF7, TDO2, THTPA, TLR6, TMEM120A, TMEM176B, TMEM225B, TMEM31, TMEM40, TMIGD1, TMPRSS15, TNFSF10, TNMD, TOPAZ1, TTC34, TUBA3D, USP34, WNT9B, ZBED1,
ZC2HC1B, ZFP82, ZNF492, ZNF98, ZSCAN29
